BRD-K72800151
Homo sapiens, Harmonizome dataset LINCS L1000 CMAP Chemical Perturbation Consensus Signatures

Set type: small molecule perturbation
Association: gene-small molecule associations by differential expression of gene following small molecule perturbation
Measurement: gene expression by L1000 assay

Increased expression (220):
GYG1, MIA3, AKAP10, ULK2, SFI1, ZFPM2, STXBP5L, PID1, CRTAM, PCLO, NDUFB2-AS1, IL1B, GOLGA8A, PPP1R17, CENPT, GUSB, PYROXD1, NFYC, STAT4, PDSS2, AAK1, STAG3L4, ASIC2, MANSC1, ZCCHC10,
ZMPSTE24, RRM2, CACNA1D, TRIT1, PPIP5K1, REG1B, FAM50B, MDH2, GPR17, EIF2B3, SRPRB, PRND, GTPBP8, LINC00667, KIAA0319, MAP3K20, DENR, HESX1, RALYL, DAPP1, CAMTA2, TNIP3, MED8, SNRNP35, TSPYL2,
CXCL3, UBE2O, KRAS, OPCML, PRL, GPR19, LRTM1, ZBTB24, MTCL2, MPP3, NSUN5P1, DEDD, ARL4A, RAE1, FUT1, PCDH7, SCAMP5, CILP, TTC12, DEGS1, TAF11, MYT1, SEC24C, POLR2A, NPRL3,
CTSW, CFAP69, CHTOP, GABRA1, CLEC7A, AIRIM, ZNF200, CSK, CD6, INPP5B, PKDREJ, ARHGAP45, NAA50, TAF5L, TULP2, CAMSAP2, TYW1, CCL20, TBL2, YARS2, SYNGR1, LAT2, TBC1D30, CEP72, EMC1,
POLR2J4, PPIE, GRIK2, KLHDC2, CDH7, ZNF280B, MAP2K4, FAHD2A, SIKE1, PPFIA2, SRSF11, PSG1, YTHDF2, SMURF2, CACNA1A, VSIG10, SMARCD2, MMACHC, CCR2, DEFA5, ERGIC2, ADGRE2, BAZ1B, CCDC177, RNF187,
MAGEA8, ZFAND6, NARF, MYG1, ZNF45, LRRC40, TMEM176B, FSCN3, DYNC1I1, COPS3, CADPS2, KRABD4, EN2, SLC25A11, DCLK1, SPG7, GMNN, TTC19, CERK, NEK4, DHPS, MYO1F, CDK8, CACNB2, EPPIN,
CADM3, HPCAL4, ORC5, C1orf216, GABRG2, ROBO1, MRPS15, PLAGL1, RFPL2, NXPH3, ETV1, GGNBP2, GABRA4, RAP1GAP2, NUP42, ZC3H12A, SNAP29, IL7R, SIM2, FARP2, CBLN1, LPAR2, HECTD4, TNNT1, SLC6A2,
WASL, SF3A3, CDH18, RNF19B, SUPT4H1, PRKG1, SYT17, DNAL4, TRIM45, FKBP9, BTBD8, BRD9, PMS2P5, RNF43, ARGLU1, SCN2A, CCNE1, GTPBP2, ZKSCAN4, KDM6B, ITGAX, KCTD13, MINK1, ANXA9, GOLGA8H,
PTPN4, NDRG3, MFSD11, CNTN1, SPOP, AOX1, CBR4, SMNDC1, APOD, MME, ASB8, DCAF15, NUP214, ZNF136, THOC5, NDUFA9, FPR2, MMP1, ELOVL6, CCR5

Decreased expression (259):
PTTG1IP, PER3, CDK2, GLUD2, CD177, PAPSS1, DLGAP5, FCGRT, DCAKD, APH1A, NCBP1, MAG, SOX2, ALDH18A1, PGF, UCP3, CHRNE, AKT1, IGF2-AS, FNDC3B, SPTLC2, THRAP3, CRLF1, SCN5A, PPARA,
ESPN, B3GNT2, ADCY8, AP3B1, ANKRD1, TSPAN3, NUDT3, METRN, CYP2W1, KRT3, ABCD4, UBE2A, CASK, SPAG8, CDK5R2, CDK5RAP2, CASP7, OTUD7B, CDKN2A, ZNF395, YKT6, ZNF197, SLC52A1, NTN3, FGF17,
KRT37, ACLY, E2F5, CTNNA1, DOK4, KCNQ1DN, SCTR, CES1P1, SMU1, WDR48, ME2, HP1BP3, CWF19L1, UBTD1, ITGA6, FOXN3, OSTF1, HNRNPUL2, SH3BP5, UGP2, SEM1, PLPPR3, RETN, CTSZ, SRSF1,
HBE1, SPTBN1, SLC16A8, HLA-B, CDKN2B, VIM, PKIA, CDC50A, KRCC1, RPS2, RAB4A, PDIA5, EXOC5, PMVK, TCF15, ITGB6, FAM182A, FNDC3A, DAD1, ARHGAP19, GRIK4, PPP2CB, MIA, MYO1B, DRD3,
YWHAH, SLC9D1, WFDC8, KRT16, NNT, ZNF189, KCNF1, MAN2A1, NHERF2, ITPRID2, URI1, CDK18, PDCD6IP, SACS, POGK, EMD, AGPS, IL36R, GPR135, PAICS, RGS9, SEC14L2, TLX2, SEC23IP, ARSD,
TJP2, ZC3H13, ANXA6, DRD4, TDP1, MAP3K1, TBCA, MATN4, ECHDC1, PDE8A, GSN, MYL7, TLX1, PCDHGB4, PDE6A, EMP3, S1PR2, WNT6, VPS13D, SSTR5, TEF, C2orf68, CDC123, SENP7, TRIP11,
SH3PXD2A, ARL4C, TBL1XR1, NSD2, RAC3, CHRNA5, HLA-C, GNAQ, RXRG, NPAS1, ASAP3, GCGR, FAM171A1, TEX261, POLR3D, DHCR7, AKR1B10, CNIH3, PCBP1, GNL1, CEBPE, B4GALT1, CDC37, LSS, SLC16A1,
CCDC88C, GNG5, HSP90AA1, ATP8B2, BICD2, ANAPC1, ZXDB, ENDOD1, EVX1, LYPLA2, AP1S2, VPS26C, RSU1, TOM1L2, MNMIP1, GUCA2B, TBC1D2, PDIA6, PLEKHA4, SOX9, TSR3, MAFK, MAP3K2, PDS5A, KLK14,
RPS6KA3, TM4SF1, SERTAD2, MSANTD2, TRAM1, TONSL, PJA2, KIF1C, HCRTR1, BARX2, ZNF385D, CALR, DLG1, TFG, AP1S1, SIX5, ANKRD53, EIF2S3, PEX16, FKRP, CERS2, KRT6B, SPTLC1, SIX1, SPG21,
NMB, FABP2, ZFHX4, MAPK14, FAM215A, HNF1A, BAX, CACNA1E, APAF1, KIF13B, GRK1, AHCYL2, ROBO3, STX10, ENTPD2, EML4, BTNL3, FGFR2, EEA1, NKX2-8, PPIL6, TRAK1, C3orf36, GNAT1, EHBP1,
GUCA2A, TAF9B, MDFI, APC2, GRK2, DUX4L8, SCN2B, CCNJ, SLC28A1
